Gene list: CPC019 VCAP 6H-BRD-K58479490-10.0
Species: Homo sapiens
Database: Enrichr library LINCS L1000 Chem Pert
Set type: genes differentially expressed after treatment with a drug or compound
Resource: https://clue.io/

Up-regulated or higher (18):
- ADH5 (alcohol dehydrogenase 5 (class III), chi polypeptide)
- ARHGAP28 (Rho GTPase activating protein 28)
- BATF (basic leucine zipper ATF-like transcription factor)
- BMP7 (bone morphogenetic protein 7)
- CA12 (carbonic anhydrase 12)
- CDH2 (cadherin 2)
- CEP72 (centrosomal protein 72)
- CHRDL1 (chordin like 1)
- CIZ1 (CDKN1A interacting zinc finger protein 1)
- CLTA (clathrin light chain A)
- CRK (CRK proto-oncogene, adaptor protein)
- DSG2 (desmoglein 2)
- EP400 (E1A binding protein p400)
- GNB5 (G protein subunit beta 5)
- KCNK1 (potassium two pore domain channel subfamily K member 1)
- MSH6 (mutS homolog 6)
- NOTCH1 (notch receptor 1)
- SPP1 (secreted phosphoprotein 1)

Down-regulated or lower (2):
- ITCH (itchy E3 ubiquitin protein ligase)
- NOX5 (NADPH oxidase 5)
